Organism: Homo sapiens
Source: Enrichr library LINCS L1000 Chem Pert
Set type: genes differentially expressed after treatment with a drug or compound
Resource: https://clue.io/

Up-regulated or higher (63):
- ABCA8 (ATP binding cassette subfamily A member 8)
- ACTA2 (actin alpha 2, smooth muscle)
- ACTG2 (actin gamma 2, smooth muscle)
- AMIGO2 (adhesion molecule with Ig like domain 2)
- ATF3 (activating transcription factor 3)
- BAG3 (BAG cochaperone 3)
- CAPN2 (calpain 2)
- CDKN1A (cyclin dependent kinase inhibitor 1A)
- CEBPB (CCAAT enhancer binding protein beta)
- CHAC1 (ChaC glutathione specific gamma-glutamylcyclotransferase 1)
- CHORDC1 (cysteine and histidine rich domain containing 1)
- CRYAB (crystallin alpha B)
- CXCL2 (C-X-C motif chemokine ligand 2)
- DDX3Y (DEAD-box helicase 3 Y-linked)
- DNAJA1 (DnaJ heat shock protein family (Hsp40) member A1)
- DNAJB1 (DnaJ heat shock protein family (Hsp40) member B1)
- EDN1 (endothelin 1)
- EGR3 (early growth response 3)
- EIF5A (eukaryotic translation initiation factor 5A)
- ETNPPL (ethanolamine-phosphate phospho-lyase)
- GADD45A (growth arrest and DNA damage inducible alpha)
- GADD45B (growth arrest and DNA damage inducible beta)
- GEM (GTP binding protein overexpressed in skeletal muscle)
- GULP1 (GULP PTB domain containing engulfment adaptor 1)
- HEPH (hephaestin)
- HMOX1 (heme oxygenase 1)
- HSPA1A (heat shock protein family A (Hsp70) member 1A)
- HSPA6 (heat shock protein family A (Hsp70) member 6)
- HSPA8 (heat shock protein family A (Hsp70) member 8)
- HSPB8 (heat shock protein family B (small) member 8)
- HSPH1 (heat shock protein family H (Hsp110) member 1)
- IER5 (immediate early response 5)
- IGHM (immunoglobulin heavy constant mu)
- IGKC (immunoglobulin kappa constant)
- IRS2 (insulin receptor substrate 2)
- ISG20 (interferon stimulated exonuclease gene 20)
- JAG1 (jagged canonical Notch ligand 1)
- JMJD6 (jumonji domain containing 6, arginine demethylase and lysine hydroxylase)
- LBH (LBH regulator of Wnt signaling pathway)
- LSR (lipolysis stimulated lipoprotein receptor)
- MAP2K5 (mitogen-activated protein kinase kinase 5)
- MAPKAPK5 (MAPK activated protein kinase 5)
- ME1 (malic enzyme 1)
- MICAL2 (microtubule associated monooxygenase, calponin and LIM domain containing 2)
- NEFL (neurofilament light chain)
- NPY (neuropeptide Y)
- NR4A2 (nuclear receptor subfamily 4 group A member 2)
- OGFRL1 (opioid growth factor receptor like 1)
- PDGFC (platelet derived growth factor C)
- PENK (proenkephalin)
- PMAIP1 (phorbol-12-myristate-13-acetate-induced protein 1)
- POSTN (periostin)
- RPL39L (ribosomal protein L39 like)
- SERPINH1 (serpin family H member 1)
- SESN1 (sestrin 1)
- SFN (stratifin)
- SLC2A3 (solute carrier family 2 member 3)
- SPINK4 (serine peptidase inhibitor Kazal type 4)
- TAGLN (transgelin)
- TFF3 (trefoil factor 3)
- TSPAN8 (tetraspanin 8)
- ZC3HAV1 (zinc finger CCCH-type containing, antiviral 1)
- ZFAND5 (zinc finger AN1-type containing 5)

Down-regulated or lower (43):
ACSL1, ALB, ALDOB, ANPEP, APOH, ATF5, CA12, CA2, CAV1, CD40, CDK14, CDKN1B, CFI, CTSH, CYP4B1, DLD, GATM, HP, ID1, IGFBP6, LAMB1, NFKBIA, NPY1R, NR2F1, NRCAM,
NRN1, ORM1, OXA1L, PEG10, PNISR, PTGS1, PTPRZ1, RCAN2, RTN1, SERPINB2, SLC35F2, SNAI2, SPP1, SSBP2, TBC1D9, TMEM164, TXNIP, XIST

Gene list: LJP006 LNCAP 3H-celastrol-1.11
